# AA-68-MW92_10uM

Organism: Homo sapiens
Source: Harmonizome dataset NIBR DRUG-seq U2OS MoA Box Gene Expression Profiles
Set type: drug perturbation
Association: gene-drug perturbation associations by differential expression of gene following drug perturbation
Measurement: gene expression by RNA-seq

Dose=10uM, Rolipram, Phosphodiesterase IV Inhibitors targeting PDE4C, ENPP4 (Novartis, 5092)

Increased expression (4):
RPLP1, BLVRB, CDC20, RPS3

Link: https://pubchem.ncbi.nlm.nih.gov/compound/5092
